BRD-K18623962
Homo sapiens, Harmonizome dataset LINCS L1000 CMAP Chemical Perturbation Consensus Signatures

Set type: small molecule perturbation
Association: gene-small molecule associations by differential expression of gene following small molecule perturbation
Measurement: gene expression by L1000 assay

Increased expression (285):
CDHR5, TEX11, ANO10, RASSF7, HABP4, MAP4, FGF21, CFAP70, LAX1, AVP, CDC42EP4, ILRUN, TMEM160, DHCR24, LRRFIP2, EMD, ST3GAL4, PLOD3, MRPL12, PRDX6, TSPAN1, FRMD4A, TMED9, ITPKC, TFPT,
POU2F2, DMAC2, MAL, NDUFA3, CDCA4, ACSM1, TNNC1, EIF5B, ESPN, R3HCC1, GAB2, BTNL3, KIF1C, PCBD1, RAPGEF3, EPN1, SEMA3B, TNFRSF13B, GFRA3, RACK1, ZNF428, PRPF31, DAG1, NR2F2, KLK7,
TGM3, PADI1, RBPJL, ARHGEF10, COPG1, POM121L2, NDUFS6, CASZ1, LIMK1, PRKACA, TMEM140, ARFIP2, SPINK5, FES, APEH, PREP, SLC13A4, HEYL, UBTD1, ADCYAP1R1, NPHS1, GJA8, GNAI2, RUVBL2, ZBTB24,
NEFM, TSR2, PCDH1, HLA-DQB2, ASAP2, CLTB, AGPAT2, AGER, PEBP1, KLK14, CUEDC2, SLURP1, CD151, ACOT8, BAG1, TSEN34, HUNK, MAN2B2, HNF1B, SPINT1, TMSB4Y, TSPY1, RHOG, PNPO, PHB1,
IMPDH2, DENND1C, SIL1, LAMTOR2, CRYBB3, TTLL5, LILRA4, MGAT3, TCAP, TUBA3D, LINC03124, INF2, CBR3, PFDN6, NDUFB7, BABAM2, PRMT1, DEFB1, SYNGR2, ITPRID2, PRRG2, SP140, TRAF3IP2, SLC6A3, DNASE1L2,
KLK6, RPLP2, SLC6A11, OBP2A, CALM3, MBD1, TAF6L, PADI3, HTATSF1, APH1A, FABP3, LSM4, NFE2L1, ACOT7, SLC48A1, CACFD1, ALLC, KMT2D, GATB, CSK, BAX, HOXB1, NAAA, CTDSPL, GIPC1,
KANK3, PMM1, ST6GAL1, TRH, LIG1, CD207, TNK1, GAA, TPH1, MALL, VWA7, KLK8, OR1F2P, CLDN3, CNP, ASAP3, DBP, BLMH, THRAP3, NUP188, CAPN5, PIGT, HNRNPAB, CALB2, CLPP,
NT5C, HNRNPUL2, LETM1, TH, GTPBP3, ZFTRAF1, MAFG, POLDIP2, WNT7A, NECTIN2, CCDC57, DNAJB2, SYNPO, ADRA2B, FER, PMVK, COX5A, ACACA, RRP9, CLPTM1, SLC16A3, UBE2S, PPP5C, LGALS3BP, ARHGEF15,
FNDC11, DDX49, TRPC2, RFXANK, THEM6, XRCC1, ALOX15B, TRPM4, GADD45GIP1, ACTL7A, LMAN2, IRGQ, LMX1B, NDST1, TAF10, PTCH2, ATP6AP1, HIF1AN, HRAS, MT4, IKZF4, APOL2, PSAP, GAMT, RABAC1,
RPL13, GSDMD, SAP30BP, CFDP1, SLF2, MRPL23, KDELR1, PRSS22, ESR2, SAE1, SIX1, NECAB3, HCFC1R1, MGAT5, EDEM2, SNX19, MZT2A, ABCG4, SMG5, RAB8A, TOP6BL, CDC37, PAPSS2, HLA-B, ERCC2,
TBC1D17, HRH2, GPR107, PLXNA2, BTNL8, PAFAH1B3, NDUFS8, ACVR1B, DDX39A, SPOCK2, PRB3, ERN2, RPL14, MBL1P, KANSL3, ISOC2, TRPV4, VIPR1, BAK1, DYNC1H1, ZNF324B, PAOX, SDK2, NUTF2, GOLGA2P5,
CNNM2, CHKA, DDA1, SHARPIN, NQO2, SCNN1A, IGF2-AS, MZB1, BPIFA1, MLEC

Decreased expression (265):
PPFIA4 RIT2 PKD1 DGKB CYP39A1 ADAM22 AP1AR RRM2 DLG2 THUMPD1 PARP8 KCNMB1 ZNF74 FAM169A OPCML GABRA6 ITPR1 BCHE FBXO5 CEP97 SEMG1 MLLT3 TRPC4 COLEC10 KLHL20
CLPX NKX2-2 DTWD1 PLPPR1 GPATCH2L MAPK1 CRMP1 ZMYM2 SPP2 ECT2 FPR2 MAN1A2 BRINP1 IPO13 ELP4 LTN1 DENND4A FUT9 DPY19L2P2 RFX7 OLFM4 ZNF214 PRPSAP2 GNPDA1 GNA12
CASD1 CACNA1A GSE1 ZNF12 ACTL6A RIMS1 STAM2 VPS45 AP5M1 MRPS14 SCAMP1 STAG3L4 SEMG2 RBFOX2 IGFBP1 N4BP2L2 AGGF1 MMP9 CDH10 ZFPM2 TAT TLE2 ZNF280D RSBN1 GCLC
CDC27 NDUFA5 DIO1 FBXL5 LOC155060 ST18 G6PC1 PPP1R8 ZFP37 RNASEH2B ADH6 YEATS4 HAUS6 CCR1 LPA TMEM50A UBR2 ZNF141 ZNF675 SNX13 AQP9 TCEAL1 USP29 BET1 RO60
DIAPH3 BUB1B MATCAP2 SUV39H2 ZNF200 KRIT1 HMMR CCNB1 DDI2 CRB1 FGF14 CROCCP2 STEAP1 ISG20L2 WDHD1 TPST2 P4HA1 KLRG1 NCKAP1 ALG6 NR0B1 TRMT9B CTAGE11P KCNAB1 GRIN2B
RAD51AP1 APOOL GPR63 KCTD20 SRRM1 ZNF107 PIK3C3 NRN1 SLCO1B3 RASA1 AAK1 B3GALT2 ZNF518A LCAT ACTR3B TECTA RBL2 HMGN4 METTL22 FERMT2 SULF1 SCN1A SMAD5 DNTTIP2 PHOX2A
SLC35A1 SLC2A2 NEK2 ZFP69B SFI1 ARSB SLC8A1 SMG1 SLC25A14 CDH7 PDS5B MANEA CENPT ALB SDHAF3 TEX15 UBE2L3 AGO4 SEPTIN7 SOCS6 RYR3 IREB2 ZNF140 ZCCHC10 ZNF84
SIRT4 TMEM248 EYA1 SLC22A1 ORM1 PRKAB2 DBF4 GABRA4 GPR85 ZNF571 APOF TVP23B CSAD SLC34A1 ARL2BP RAB31 RHCE MINPP1 KCTD3 SH3GL2 MSRA TOPORS GPR19 CDK13 CLEC4E
MTREX CCDC121 ARGLU1 DMP1 GYS2 IFT74 NEUROD1 CRKL SETMAR TRPS1 TAF1B KCNMA1 LRRTM4 ZNF287 PWAR5 PAH COMT SLC6A1 EN2 ZNF235 AIRIM TAF13 PRUNE2 KCNB1 SERPINA4
CERK MBD4 DBT KCTD13 AZGP1P1 SMAD5-AS1 HGFAC IRF2 WRAP73 FOXN2 ARHGAP11A NEMF ERI2 GLS2 MED21 AGR2 AIMP1 PCMTD2 KMO SRRD RALYL MAK16 TMOD2 CLSPN PARP11
ELK4 ZNF410 MTMR9 CA10 TRMT13 GSAP MAP2K4 NSUN7 RPL37A ZSCAN32 TCEAL2 CA1 UPK1A RFC4 EMILIN1
